Neuroplasticity Rhythms Gtpase Bipolar GSE53239 1
Homo sapiens, Enrichr library RNAseq Automatic GEO Signatures Human

Study: GSE53239
Set type: genes differentially expressed between conditions of a GEO RNA-seq study

Up-regulated or higher (250):
A1CF, AC006449.1, AC006449.2, AC007040.11, AC007228.8, AC007618.3, AC013439.4, AC013461.1, AC016772.4, AC074019.2, AC090286.2, AC105342.1, AC131097.4, AC135999.2, AC138517.6, AC159540.14, ACADL, ACTG1P17, ACTG2, ADAMTS20, AGBL1, AGGF1P8, AKR1B10P2, AKR1B1P1, AL356053.1,
ANKRD1, ANKRD30BP3, ANKRD36C, ANKRD62, AOC4P, AP1S3, ARF4P4, BGN, BRIP1, C18orf63, C1orf146, C4BPA, CCDC102B, CCDC169, CCDC175, CCDC179, CCDC18, CCDC30, CCDC7, CCDC73, CCDC81, CCT6B, CEACAM5, CENPUP2, CEP290,
CERS3, CFAP54, CH17-125A10.1, CIBAR2, CKAP2L, CLEC2A, CLIC2, CLN5, CMC2, COX6B2, CRLF2, CTD-3233P19.8, CTSC, CYP17A1, DAAM1, DAOA, DDX10P1, DDX18P6, DKKL1, DMAC1P1, DNAH3, DNAJC10, DSC3, DYNAP, DZIP1,
E2F8, EIF3F, EIF5B, ESCO1, ESF1, FABP7P1, FAM133CP, FAM161A, FBXO22, FBXO47, FCMR, FCRL3, FCRL5, FGGY, FRG1BP, FRG1KP, FTH1P3, GIPC2, GTF2IP11, H4C15, HBA2, HDAC1P2, HEPHL1, HIGD1AP9, HMGB1P7,
HNRNPA1P76, HNRNPKP3, HSBP1P1, HTR1DP1, IFT54, IFT81, IL2RG, ILDR1, IMMP1L, IPO5P1, ITGA8, KCNE4, KIF20B, KIF23, KLF8, KMO, KRT18P40, L2HGDH, LAMC2, LRMDA, LRRC18, LRRC25, LRRC37A5P, LRRIQ1, MAP1LC3B2,
MED28P8, MNS1, MORC4, MRPL35P3, MSRB2, MT1XP1, MTND4P11, MTRNR2L4, MUC21, MYLK3, NEXN, NLRP9, NPIPP1, NR1H4, NSRP1P1, NUCB2, ODF2L, OLA1P2, OR4K2, OR6M1, OVOS2P, PBX4, PDK1, PFN1P8, PIN1P1,
PIPSL, PLEKHA5, PLEKHA8P1, POF1B, POLR3DP1, POTEG, POU4F1, PPIG, PRORSD1P, PRORY, PRPF40A, PRSS40A, PTP4A1P6, PTPN22, PUS7L, RBBP8, RBKS, RBMY2FP, REG4, REL, RGS17P1, RNASEL, RNF212B, ROCK1, ROMO1,
RP1-144F13.4, RP11-1029F8.1, RP11-1084A12.1, RP11-130L8.3, RP11-144L1.8, RP11-179H18.5, RP11-234N17.1, RP11-270B14.1, RP11-286N22.8, RP11-29O13.1, RP11-307A17.2, RP11-318G8.2, RP11-32B5.1, RP11-428P16.3, RP11-44F14.1, RP11-504P24.3, RP11-64D22.1, RP11-696L21.2, RP11-98D18.7, RP3-521E19.3, RP4-631H13.4, RP4-675G8.3, RPL10, RPL12P28, RPL17P50,
RPL21P122, RPL26P3, RRM2P2, RSPRY1, RSU1P2, SAA2, SCAND3P1, SCAPER, SCN9A, SDAD1P4, SEL1L2, SERPINB11, SERPINB13, SIX1, SKINT1L, SLC12A3, SLC16A2, SLC35D4, SMC6, SPAG17, SPATA17, SPINK9, STAP2, STX8, SYNJ2BP-COX16,
TEDDM1, TEKT3, TEX9, TMC2, TPRXL, TRIM60P19, TYR, UBL5P4, UGGT2, VAX2, VCF2, WDR87, WDR93, WNT9B, XIRP2, ZMYM5, ZNF280D, ZNF33BP1, ZNF37A, ZNF441, ZNF480, ZNF564, ZNF829, ZNF850, ZSCAN30

Down-regulated or lower (250):
XPO6, PNPLA6, MRPL53, U2AF2, HACL2, EDC4, VPS29, NXPH3, NOB1, POLG, THOC6, STYXL2, MFSD2A, TAOK2, ZNRD2, DRD5, IRGQ, CX3CR1, FLII, GRWD1, ATXN2L, CCKAR, FZR1, LLGL2, PTPRU,
UBB, RPL36AL, NDUFAF4P4, PTCHD3P1, PIK3R5, GAB1, SMPD3, GAA, STX4, RP11-673E1.3, RIPK3, RAB35, MOGS, E2F4, HHIP, KCNJ11, SPNS2, PGS1, RGS18, TYROBP, ARHGAP27, VASH1, MRC2, METTL13, CEP85,
PEPD, XRCC1, TRIM28, CNPPD1, SUCNR1, PHRF1, KRT17P2, IL10RA, MED24, GTF3C1, FAM53B, FLI1, ZBTB45P1, MPP2, DSCAML1, TEPSIN, CTD-2132N18.3, FXR2, LMNB2, SELPLG, EIF1AD, POLR2A, BCL2L1, PDIA6, SLC7A1,
KRT31, ARHGEF18, TRAF3, DPEP2, ZBTB17, DNMT1, PACS2, SNX17, PCNX3, SCAMP3, RPL34, FHIP1B, UCK2, WDFY4, ADGRG5, CHID1, TSC2, ARHGEF15, GANAB, KRT8P46, SRCIN1, TRAPPC2B, SRCAP, A2M, SLX4,
ENGASE, NAA40, TIMM10, AUP1, MEGF6, RASAL3, CDH24, ADORA1, JMJD7-PLA2G4B, TBL3, DAPK3, PIK3R6, FUZ, SNRPD2, EDEM2, NCKAP5L, ITGAM, NDUFS7, DNAJB12, THEMIS2, RNASE6, KCTD21, ZC3H18, SLC38A10, NRP2,
EXOC7, SRGAP2, RP11-428L21.2, CDC25B, RMDN3, KCNQ1, ZBTB40, CLCN7, MTCL2, LURAP1, CYFIP1, IPO13, FLG, RCN3, DPP3, UBL7, RAB4B-EGLN2, DDX49, OST4, MYO18A, RP11-690I21.3, MUL1, PRMT5, GCN1, SIRT2,
KRT18P63, JMJD7, VAT1, NACC1, NRIP2, BEND3P3, CTSF, TRDC, LILRA4, NDUFA12, ROBO4, PIH1D1, WDR81, ARAP1, SH3TC1, INTS11, KSR1, ADAM15, PSME3IP1, XYLT1, ZNF576, FLRT1, EIF2B2, SLC7A5, IL17REL,
HPGDS, NCAPD2, LTF, ZNF324B, BRF1, ANKRD52, KEAP1, PSMC4, ST6GALNAC1, COLGALT1, PODN, CD34, CCDC97, TAC3, KMT2D, PRCC, NAGK, MAP3K11, TMUB2, BAHD1, DDX23, C14orf180, NUBP2, FCHO1, ITPA,
CBX2, POLR2C, VPS37C, MAN2A2, COLGALT2, CNDP2, TBC1D17, AHCYP5, E4F1, RNH1, PIGS, PANK4, NFRKB, SPP1, INF2, AAMP, AATF, SLCO2B1, SLC5A6, KAT5, LMTK1, ELOB, FLOT2, EDC3, STARD3,
JCAD, GRK6P1, TBCD, NTRK1, FAAP100, DHPS, ESAM, UBA52, SLC61A1, LSR, CYTH2, SRP14, OR2W3, PALD1, SART1, GPRIN3, NTN3, UGT8, CXXC1, MPRIP, GRN, PAQR4, HID1, NOP9, GOLGA8K
